CPC006 HA1E 6H-mw-ras12-10.0
Homo sapiens, Enrichr library LINCS L1000 Chem Pert

Set type: genes differentially expressed after treatment with a drug or compound
Resource: https://clue.io/

Up-regulated or higher (239):
GAPDH, HIGD1B, AKAP8L, IGFBP1, MPC2, ASRGL1, CIZ1, HDGFL3, BIRC5, NEUROG3, FNBP1, MELK, HSPH1, CCND1, NRL, DVL1, NOTCH1, TLCD3A, LDLRAP1, ADH5, KHDRBS2, APOE, EML3, EDA, DNAJB4,
UTP14A, LAP3, ARID1A, SIRT3, ZBP1, ADCY2, DOCK9, SLC38A1, ATAD2, KHDRBS1, DDX18, EIF1B, AP2S1, COL11A2, GPC1, NABP1, AAMDC, KNL1, APBA1, CCNB2, AKAP9, ZNF512B, DTNB, TMEM97, LHPP,
ARHGAP33, CNPY2, ARL6IP1, DMTN, GPR107, ZC3H7B, GTF3A, ANP32A-IT1, NPTN, C5, TGFB2, CDC42EP1, NR3C1, CDH3, DERA, ARL8B, DCAF11, TBC1D1, C1QA, IGHM, REG1CP, FLJ42627, CEACAM7, TBXA2R, PTK2B,
FOXC2, GUCY1B1, DICER1, APOO, CALU, EPS8L2, HSD17B11, PHGDH, PTMA, AKR1B1, ARHGAP28, ABCA4, CRY2, AK2, GLRA3, CDHR1, MAP4K5, NKAPD1, ATP6V0E1, OR10H2, DTL, ARMC1, JPT2, UBQLN2, ABCC6,
GTF2H3, ADRA2A, CNMD, FN1, TANK, ACTG1, PPAN, AMZ2, CACNG4, CALM3, AASS, TAF4, AURKA, BSPRY, KCNJ12, HEMK1, PLCE1, ARHGAP35, DHRS12, CRTC1, CCT8, STIMATE, PAX4, PPCDC, H3C11,
ASMTL, RBM12B, KLHL26, REEP5, KIF1C, CEP76, EZH2, ABCC2, HOMER2, HIPK3, CRKL, EN1, NCKAP1, LIMK1, ESR1, HLF, ZNF586, ALDH3A2, CCDC25, DDX52, HIC2, CTF1, CCR9, BBX, EPHA3,
ANAPC13, NTRK2, GRN, TCP10L3, CHMP1B, NRG1, UGT8, CCL25, ARFGAP1, NR0B2, DDX4, CBLL1, ALDH3A1, CHD1L, PTN, NBR1, FERRY3, FBXO9, DHPS, NCR3, CACNG5, CAPN10, GET1, CFH, ATP11A,
HSP90B1, EPS8L1, GYS1, RHOV, CPD, COL10A1, EPM2A, ARL4C, PKP3, NPM1, CLDN7, FBL, ATP1A1, CRTC3, ARHGEF3, CRYGB, ARHGAP19, COL1A1, PRKAG2, ERG, FBXL12, CMAS, UBE3B, KIF5C, AQP1,
CLN8, GNAI3, CD28, PTPRJ, NUP62, STUM, CLTA, ARHGAP22, FAM149B1, HUS1, FOXRED2, ITPR1, MEIS3P1, HIGD2A, CD44, EMC6, EOLA1, PSMB5, ACAN, GABRB3, DUSP5, IMPG1, CHCHD7, NR0B1, UBE2C,
HNF4G, KIRREL1, KRT4, NREP, MAP2K2, DSN1, DGCR11, ZNF10, MTMR7, E2F2, SFN, TRIM13, GPR22, GPATCH1

Down-regulated or lower (150):
- ABCG1 (ATP binding cassette subfamily G member 1)
- CYBB (cytochrome b-245 beta chain)
- FOXD2 (forkhead box D2)
- PSME2 (proteasome activator subunit 2)
- RADX (RPA1 related single stranded DNA binding protein, X-linked)
- CNIH1 (cornichon family member 1)
- CCL27 (C-C motif chemokine ligand 27)
- CCDC85C (coiled-coil domain containing 85C)
- CLDN11 (claudin 11)
- FMO2 (flavin containing dimethylaniline monoxygenase 2)
- EVA1B (eva-1 homolog B)
- STAT5B (signal transducer and activator of transcription 5B)
- DCAF7 (DDB1 and CUL4 associated factor 7)
- GRK3 (G protein-coupled receptor kinase 3)
- ABCE1 (ATP binding cassette subfamily E member 1)
- CNOT4 (CCR4-NOT transcription complex subunit 4)
- GNPAT (glyceronephosphate O-acyltransferase)
- NUDT18 (nudix hydrolase 18)
- NUS1P3 (NUS1 pseudogene 3)
- CHL1 (cell adhesion molecule L1 like)
- CCL4 (C-C motif chemokine ligand 4)
- AUP1 (AUP1 lipid droplet regulating VLDL assembly factor)
- RALA (RAS like proto-oncogene A)
- DYNLL1 (dynein light chain LC8-type 1)
- PPFIBP2 (PPFIB scaffold protein 2)
- HS3ST1 (heparan sulfate-glucosamine 3-sulfotransferase 1)
- HGF (hepatocyte growth factor)
- ETV5 (ETS variant transcription factor 5)
- AICDA (activation induced cytidine deaminase)
- HEBP1 (heme binding protein 1)
- KHDC4 (KH domain containing 4, pre-mRNA splicing factor)
- BECN1 (beclin 1)
- BBS4 (Bardet-Biedl syndrome 4)
- AUH (AU RNA binding methylglutaconyl-CoA hydratase)
- SGCB (sarcoglycan beta)
- PPIA (peptidylprolyl isomerase A)
- NGRN (neugrin, neurite outgrowth associated)
- DAB1 (DAB adaptor protein 1)
- BCL6 (BCL6 transcription repressor)
- DEGS1 (delta 4-desaturase, sphingolipid 1)
- BEND5 (BEN domain containing 5)
- LYRM1 (LYR motif containing 1)
- RPN1 (ribophorin I)
- ARHGAP33 (Rho GTPase activating protein 33)
- PIK3R4 (phosphoinositide-3-kinase regulatory subunit 4)
- BCAR3 (BCAR3 adaptor protein, NSP family member)
- AFM (afamin)
- CYB5R2 (cytochrome b5 reductase 2)
- COL6A1 (collagen type VI alpha 1 chain)
- EGFR (epidermal growth factor receptor)
- CYP2A7 (cytochrome P450 family 2 subfamily A member 7)
- RECK (reversion inducing cysteine rich protein with kazal motifs)
- ATP2B1 (ATPase plasma membrane Ca2+ transporting 1)
- GNAS (GNAS complex locus)
- COPE (coat protein complex I subunit epsilon)
- LSR (lipolysis stimulated lipoprotein receptor)
- BBLN (bublin coiled coil protein)
- DKK3 (dickkopf Wnt signaling pathway inhibitor 3)
- USP6NL (USP6 N-terminal like)
- WASF3 (WASP family member 3)
- ASB1 (ankyrin repeat and SOCS box containing 1)
- POP4 (POP4 ribonuclease P/MRP subunit)
- ACAT1 (acetyl-CoA acetyltransferase 1)
- CACNA1I (calcium voltage-gated channel subunit alpha1 I)
- SLC75A1 (solute carrier family 75 member 1)
- SIRAL2 (SIR2 antiphage like 2)
- TP53BP1 (tumor protein p53 binding protein 1)
- HIKESHI (heat shock protein nuclear import factor hikeshi)
- HROB (homologous recombination factor with OB-fold)
- ALX4 (ALX homeobox 4)
- DDX3X (DEAD-box helicase 3 X-linked)
- JMJD6 (jumonji domain containing 6, arginine demethylase and lysine hydroxylase)
- CD8B (CD8 subunit beta)
- BHMT2 (betaine--homocysteine S-methyltransferase 2)
- ADRA1A (adrenoceptor alpha 1A)
- AADAC (arylacetamide deacetylase)
- ADD3 (adducin 3)
- CABP1 (calcium binding protein 1)
- HFE (homeostatic iron regulator)
- BBIP1 (BBSome interacting protein 1)
- FGF21 (fibroblast growth factor 21)
- PDE4DIP (phosphodiesterase 4D interacting protein)
- C2CD2 (C2 calcium dependent domain containing 2)
- CYP3A43 (cytochrome P450 family 3 subfamily A member 43)
- ATF6 (activating transcription factor 6)
- ATP6V1D (ATPase H+ transporting V1 subunit D)
- CHRNE (cholinergic receptor nicotinic epsilon subunit)
- KIF14 (kinesin family member 14)
- CCDC33 (coiled-coil domain containing 33)
- DAAM2 (dishevelled associated activator of morphogenesis 2)
- ALPL (alkaline phosphatase, biomineralization associated)
- IKBKE (inhibitor of nuclear factor kappa B kinase subunit epsilon)
- GUCA2B (guanylate cyclase activator 2B)
- CSGALNACT2 (chondroitin sulfate N-acetylgalactosaminyltransferase 2)
- ABI2 (abl interactor 2)
- OPLAH (5-oxoprolinase, ATP-hydrolysing)
- RTN2 (reticulon 2)
- AGBL2 (AGBL carboxypeptidase 2)
- CD1E (CD1e molecule)
- ARHGAP32 (Rho GTPase activating protein 32)
- CRYZ (crystallin zeta)
- FERMT2 (FERM domain containing kindlin 2)
- HBB (hemoglobin subunit beta)
- MAPKAPK2 (MAPK activated protein kinase 2)
- CCT8 (chaperonin containing TCP1 subunit 8)
- HAP1 (huntingtin associated protein 1)
- FAM117A (family with sequence similarity 117 member A)
- CISD1 (CDGSH iron sulfur domain 1)
- OXA1L (OXA1L mitochondrial inner membrane insertase)
- FLT3LG (fms related receptor tyrosine kinase 3 ligand)
- LPGAT1 (lysophosphatidylglycerol acyltransferase 1)
- ATRN (attractin)
- PLAAT1 (phospholipase A and acyltransferase 1)
- DAG1 (dystroglycan 1)
- PLEKHH3 (pleckstrin homology, MyTH4 and FERM domain containing H3)
- CHTOP (chromatin target of PRMT1)
- CALM1 (calmodulin 1)
- CTAG2 (cancer/testis antigen 2)
- ARID5B (AT-rich interaction domain 5B)
- CLEC7A (C-type lectin domain containing 7A)
- BLMH (bleomycin hydrolase)
- EXOC6B (exocyst complex component 6B)
- PRUNE1 (prune exopolyphosphatase 1)
- CPNE6 (copine 6)
- FLAD1 (flavin adenine dinucleotide synthetase 1)
- ID4 (inhibitor of DNA binding 4)
- EIF2B1 (eukaryotic translation initiation factor 2B subunit alpha)
- ARHGAP25 (Rho GTPase activating protein 25)
- WASHC4 (WASH complex subunit 4)
- EIF5A (eukaryotic translation initiation factor 5A)
- HAND2 (heart and neural crest derivatives expressed 2)
- GPLD1 (glycosylphosphatidylinositol specific phospholipase D1)
- E2F6 (E2F transcription factor 6)
- DTYMK (deoxythymidylate kinase)
- CNN3 (calponin 3)
- FTCD (formimidoyltransferase cyclodeaminase)
- DAXX (death domain associated protein)
- CLUL1 (clusterin like 1)
- FRMD8 (FERM domain containing 8)
- ARL1 (ARF like GTPase 1)
- HNRNPL (heterogeneous nuclear ribonucleoprotein L)
- FAR2 (fatty acyl-CoA reductase 2)
- ARTN (artemin)
- BUB1 (BUB1 mitotic checkpoint serine/threonine kinase)
- TXNL4B (thioredoxin like 4B)
- H2BC5 (H2B clustered histone 5)
- CYP3A4 (cytochrome P450 family 3 subfamily A member 4)
- BAD (BCL2 associated agonist of cell death)
- EXT2 (exostosin glycosyltransferase 2)
- DCAF16 (DDB1 and CUL4 associated factor 16)
